Organism: Homo sapiens
Source: Enrichr library LINCS L1000 Chem Pert
Set type: genes differentially expressed after treatment with a drug or compound
Resource: https://clue.io/

Up-regulated or higher (103):
AAMDC ADCY9 AKR1C1 AKR1C2 ALDH3A2 AMACR ANPEP ANXA4 AOX1 ARL6IP5 ATP6V0E1 BBOX1 BIRC3 CAPN1 CASP7 CAV2 CDH3 CFB CLIC5 COL18A1 CP CRIP1 CXCL6 DAB2 DEFB1
DHCR24 DHRS7 DNAJB9 DPP4 DSP EFNA1 FADS3 FGA FGB FGG FLRT3 GATM H1-2 H2AC6 H2BC12 H2BC5 HBB HMGCS1 HMOX1 HSPB1 HTATIP2 JUP LAMP2 LAPTM5 LCN2
LIMA1 MAPT MEIS2 MGST3 MME MMP10 MSMO1 MUC1 MVP MYO6 NUPR1 OPTN P4HTM PAPSS2 PBXIP1 PDZK1IP1 PFKL PGGHG PHYH PIK3R3 PLA2G2A PLAAT4 PLIN2 PLXNB1 PON2
PRSS23 QPRT RABAC1 RARRES1 RETREG1 S100A14 S100A7 SCARB1 SCNN1A SLC1A1 SLPI SOAT1 SPINT1 SPON2 SQSTM1 SRGN TACSTD2 TFPI TM7SF2 TNFSF10 TPP1 TSPAN12 TTC39A UCHL1 UCP2
UGDH VAT1 XBP1

Down-regulated or lower (122):
ANP32A, APOBEC3B, ASF1B, ASPM, ATAD2, BIRC5, CCL8, CCNA2, CCND1, CCNF, CD83, CDC20, CDC25A, CDC45, CDC6, CDCA4, CDK1, CENPA, CENPU, CEP55, CHAC1, CHIC2, CHST2, CLC, CPE,
CSRP1, CTNNAL1, CXCL9, DBF4, DKK1, DLGAP5, DTL, DUSP2, DUSP4, DUSP6, EIF4A1, EIF5A, ENC1, EPHA2, ESPL1, ETV1, EXO1, EXOSC9, EZH2, FANCI, FEN1, FOXM1, FST, GEM, GINS1,
GINS2, GNG4, GTSE1, HELLS, HJURP, HMGB2, HPCAL1, HSPD1, HSPH1, IER3, IGFBP5, IGHM, IRS2, JMJD6, KIF11, KIF14, KIF18B, KIF20A, LMNB1, MAD2L1, MCM10, MCM3, MCM4, MCM5, MELK,
MKI67, MYC, NCAPH, NPM3, NPTX2, NR4A2, OLFM1, ORC6, PBK, PCNA, PDE4B, PDGFRA, PLK1, POLE2, PRIM1, RANBP1, RFC2, RFC3, RNF138, RPIA, RRM2, RRP12, SFRP1, SLC20A1, SLC25A15,
SLCO4A1, SOX9, SPRY2, SRM, SRSF6, STX1A, SUV39H1, TESC, TGFA, TMEM158, TMEM243, TMPO, TMX1, TOP2A, TRIP13, TYMS, UBE2S, UBR7, USP1, WARS1, YKT6, ZWINT

Gene set: LJP008 HCC515 24H-PD-0325901-1.11
